STC2
Homo sapiens, Harmonizome dataset CM4AI KOLF21J CRISPRi Gene Perturbation Atlas

stanniocalcin 2. This gene encodes a secreted, homodimeric glycoprotein that is expressed in a wide variety of tissues and may have autocrine or paracrine functions. The encoded protein has 10 of its 15 cysteine residues conserved among stanniocalcin family members and is phosphorylated by casein kinase 2 exclusively on its serine residues. Its C-terminus contains a cluster of histidine residues which may interact with metal ions. The protein may play a role in the regulation of renal and intestinal calcium and phosphate transport, cell metabolism, or cellular calcium/phosphate homeostasis. Constitutive overexpression of human stanniocalcin 2 in mice resulted in pre- and postnatal growth restriction, reduced bone and skeletal muscle growth, and organomegaly. Expression of this gene is induced by estrogen and altered in some breast cancers. [provided by RefSeq, Jul 2008] (NCBI Entrez Gene Database, 8614)

Set type: gene perturbation
Association: gene-gene perturbation associations by differential expression of gene A following perturbation of gene B
Measurement: gene expression by RNA-seq

Increased expression (233):
IZUMO4, OR10A6, GSTM5, MUC5B, DSG3, SLC22A13, MPPE1, FNDC7, SSTR3, MFAP5, TAL2, NRAP, SSTR1, RS1, OR2A5, NKX3-2, SLC22A16, NRN1, SCGN, ADGRE3, SERPINA12, BTK, RAX, C11orf86, BIRC3,
SFTPB, LGALS4, CLEC14A, SPHK1, CHRNB3, SPACA3, FAM181B, PRR27, NMUR2, SPAG8, SGCA, BMP2, GRPEL1, F7, SNPH, PCDH8, C1orf146, TDRD9, LCN12, CD68, TTLL8, NPIPA7, HBM, SPDEF, LOC107986837,
PCARE, SPATA46, CLXN, SKIC8, SMIM41, SQOR, HAO2, GBP3, YIPF7, CLDN16, WDR97, VXN, DRC5, SPATA31H1, WASL-DT, RPS21-DT, NHERF4, DEFB109B, TMDD1, MAJIN, TEX55, ELOA2, TAF9B, CEACAM8, ANO3,
CREB3L3, KLRF2, TLR8, OVOL3, GOLGA7B, ANXA13, C3orf80, GHSR, MAP1LC3C, PCDHA2, BLNK, STARD6, TRIM31, MYL10, GPR37L1, C4orf50, NDP, FAM107A, ASIC3, COX8C, PNPLA3, FAM131C, RAB44, TSPAN32, CERS3,
ADGRA1, HHATL, DEFB107B, NOX1, SLC7A9, TBC1D10C, OAZ2, APOC2, COX6A2, NXNL1, EDN3, HSPB9, ZMYND10, PHOSPHO1, MBOAT4, DUSP26, NPPA, ENDOG, CCDC154, HKDC1, APLNR, APBB1IP, CHI3L1, SLC6A20, NOBOX,
YBX3, SLC38A8, RBBP8NL, SLC25A34, TYR, GPR149, WNT4, TTC24, DAPL1, GPR62, CYP26B1, ANKRD20A1, COL1A2, FBXO47, EGR2, IGSF9, ITGAD, CLEC9A, GDPD3, PLA2G12B, LRRC24, DMTN, CLEC2B, PPEF2, PXT1,
HHIPL2, GCM2, NRSN1, TRPM8, NLRP6, LRRC38, TMEM156, TTC36, TGM1, FXYD2, GPR179, GALP, C5orf46, NELFB, SP100, POU3F2, GRM2, TBC1D28, C17orf75, ITLN1, CARD9, USP17L7, PLGLB1, TRMT5, ZNF302,
EIF3L, TNPO1, PKD2L1, CITED1, SCN2B, CYB561D1, SPMIP3, PIGN, MAL2, CCDC175, FAM229A, TMEM242, TOR2A, PKHD1L1, ANKS3, CFAP119, STYX, MYH15, PANO1, ARAF, RARS1, MT1H, ANXA1, ZNF487, ABCG1,
PLPP6, AGTRAP, TAF5, ELL2, RPP21, SLC35A3, MAPK4, WARS1, ZCCHC17, PDE6D, TRAF3IP2, USP20, PSTK, ZNF264, TRAIP, NOM1, PUDP, NONO, MPV17L, MPHOSPH10, YARS1, BLOC1S5, CCDC142, SKI, PSD4,
SLC27A5, ABHD2, TUBB4B, LMNA, RPS28, MAP3K7, MFAP1, DUSP3

Decreased expression (106):
TET3, ABCF1, FOXP2, CAV1, SNRPB2, CYP2B6, PTGDS, CA1, STX6, BRICD5, B3GNT4, ATL1, SMAGP, ZNF66, PTBP1, CKAP2L, VSTM2L, GSDMD, C2orf72, NAT1, ANAPC5, HMGB3, KLHDC8A, NR1I2, FAM124B,
C19orf38, APC2, DCP2, TMEM184A, PCDHGA11, CNTN2, WDR93, LGALS9, FAM133A, ATP2B3, GRIN2C, FRG1, MAP3K4-AS1, SCARA5, MUSK, GPR20, AP5S1, SACK1A, KLHL6, CARD6, HCLS1, AZIN2, KDM7A, ORM2, LAMB3,
CD86, SMPD1, ZNF396, ST18, RIIAD1, ZNF835, ZNF844, ATP1A3, DDX31, GAGE10, ECT2L, GBA2, TRPC3, FBXL7, TFCP2L1, BACH1, ABCC1, USP33, TPGS2, WRAP53, BICD2, CENPL, JUN, DOCK6, RDH12,
MRPL39, NUDT10, CDKL5, POMZP3, TAS2R4, ALK, CDC42SE1, ACTRT3, EXOC3L2, MPZ, ZNF28, SCN3B, FARSB, ASAH2B, PPIH, PPP1R9A, KBTBD8, CRELD1, MARS1, RANBP10, CNTNAP3, CNN1, TTC7B, SYNGAP1, COPG2,
CEP19, OMD, PGAP1, SPOUT1, RAB38, ANTKMT
